Organism: Homo sapiens
Source: Enrichr library LINCS L1000 Chem Pert
Set type: genes differentially expressed after treatment with a drug or compound
Resource: https://clue.io/

Up-regulated or higher (35):
DICER1, UBE3B, EDA, PRDM2, GNAT1, POLG2, ADD3, DPF2, CLOCK, KIF15, PDE4DIP, STIMATE, NFIB, ZNF83, COL11A2, PTMA, IGFBP1, BTD, HADHA, HSP90B1, MELK, ZNF586, PHGDH, CNTN1, AKAP9,
CD33, CEP170, AKAP8L, FBXO9, CCR1, PPARG, NREP, HSPH1, GRID2, TEX41

Down-regulated or lower (6):
FOXG1, BRCA2, RFX5, ZNF451, DPT, TIMM17B

Set: CPC014 VCAP 6H-geldanamycin-10.0
